Organism: Homo sapiens
Source: Harmonizome dataset CM4AI KOLF21J CRISPRi Gene Perturbation Atlas
Set type: gene perturbation
Association: gene-gene perturbation associations by differential expression of gene A following perturbation of gene B
Measurement: gene expression by RNA-seq

Increased expression (200):
ZPLD1, TTC16, C6orf118, OR2AT4, NR1I3, APBB1IP, ARL5C, DDTL, PCDHA2, ARHGDIB, CLEC19A, NPSR1, FAM221B, CRYGN, ITIH6, SPON2, AKR7A3, PCDHAC1, GLIPR1, C22orf31, IHO1, MEPE, SQOR, CPSF4L, CELA3A,
SIGLEC5, LILRB3, TXNDC8, FABP1, KCNJ8, GJB1, MAGEA2, SLC25A45, PRSS41, VXN, PEAR1, SSTR5, TRIM74, SLC39A5, LPA, ICAM2, MNX1, CLCF1, SPAG6, GPAT2, COXFA4L2, LOC122526780, GALR3, PTK6, SETSIP,
OR52B2, GUCY2F, HAS1, DUSP29, XAF1, CTRC, MS4A4E, SPEM1, SLC45A2, LYLDT1, COL3A1, S100P, IQCF1, S100G, SAA1, OPN5, RHOXF2, PABPC1L2A, MOV10L1, SOAT2, GATA3, C15orf62, TBX10, OR8D4, AKR7L,
SIX6, SIX1, GJA3, VSIR, OR5H2, RAB44, IFIT2, AVPR1B, C5orf52, MAGEB1, VSX2, CYP2F1, AKR1D1, C3orf80, MYL10, ZNF648, PPP1R14D, ARR3, GSTT2B, DQX1, SPATA9, EBLN1, C18orf63, SAMD7, KCNA6,
GRIN1, CYP1A2, RFPL1, APLNR, PAGR1, NLRP14, KCNK9, ITGAX, ZNF596, MUC13, C2CD4A, FIBIN, GRIN3A, PSKH2, CDH10, P2RX2, HKDC1, CATIP, TRADD, CALHM1, WFDC9, GOLGA6D, EMX2, FBXO47, CCL24,
KCNV1, TMIGD2, NUTM2A, FADS6, ADGRF5, TYR, THEM5, CNR2, A1CF, TGM6, LMX1A, SMPD3, TEX29, FOXS1, BANF2, GPR179, GAS2L2, PLA2G4E, ERMN, FEZF2, FGR, OR3A1, ATP10B, LHX5, CIDEA,
SERPINB7, MOS, LMAN1L, OR1B1, ROBO1, BEST1, ALDH3A1, RABL2A, TIMM10B, JAK1, RWDD1, PHYHIP, SHISAL1, ACAP2, ARRB2, RNF185, GPANK1, HCRTR1, STYXL1, CH25H, NRROS, F11, ZFP82, LIN28A, TUBB1,
G2E3, TMEM170B, MFSD11, SYPL1, MEX3B, MTSS2, VEGFB, MYC, TSC2, MTFMT, SMARCE1, LMF2, SCHIP1, SVIP, MSANTD4, CAMK1G, MARCHF10, TMEM233, INO80E, GAPDHS, STARD3, PLA2G12A, MED18, NLGN4X, GRB14

Decreased expression (109):
- SETD7 (SET domain containing 7, histone lysine methyltransferase)
- CYTIP (cytohesin 1 interacting protein)
- IQCJ (IQ motif containing J)
- CAPN11 (calpain 11)
- LAMP3 (lysosome associated membrane protein 3)
- MYPN (myopalladin)
- GCKR (glucokinase regulator)
- MKX (mohawk homeobox)
- KMO (kynurenine 3-monooxygenase)
- ACTA2 (actin alpha 2, smooth muscle)
- CD80 (CD80 molecule)
- SLC8A3 (solute carrier family 8 member A3)
- USP32 (ubiquitin specific peptidase 32)
- CCNY (cyclin Y)
- CXCL2 (C-X-C motif chemokine ligand 2)
- LY6H (lymphocyte antigen 6 family member H)
- TMEM236 (transmembrane protein 236)
- HAL (histidine ammonia-lyase)
- S100B (S100 calcium binding protein B)
- CMKLR1 (chemerin chemokine-like receptor 1)
- SIM1 (SIM bHLH transcription factor 1)
- NPB (neuropeptide B)
- LRRTM2 (leucine rich repeat transmembrane neuronal 2)
- BTC (betacellulin)
- TXLNB (taxilin beta)
- UPB1 (beta-ureidopropionase 1)
- MESP1 (mesoderm posterior bHLH transcription factor 1)
- EIF3CL (eukaryotic translation initiation factor 3 subunit C like)
- DUSP15 (dual specificity phosphatase 15)
- TMEM100 (transmembrane protein 100)
- GJB3 (gap junction protein beta 3)
- PARP3 (poly(ADP-ribose) polymerase family member 3)
- ASPA (aspartoacylase)
- ABTB1 (ankyrin repeat and BTB domain containing 1)
- HCRTR2 (hypocretin receptor 2)
- LOC124902694 (uncharacterized LOC124902694)
- PABPC4L (poly(A) binding protein cytoplasmic 4 like)
- FBXO6 (F-box protein 6)
- LRPAP1 (LDL receptor related protein associated protein 1)
- CSRP1 (cysteine and glycine rich protein 1)
- ZNF658 (zinc finger protein 658)
- VIM (vimentin)
- PTGIS (prostaglandin I2 synthase)
- SLIT1 (slit guidance ligand 1)
- IKBKE (inhibitor of nuclear factor kappa B kinase subunit epsilon)
- CNST (consortin, connexin sorting protein)
- SAMTOR (S-adenosylmethionine sensor upstream of mTORC1)
- SORBS1 (sorbin and SH3 domain containing 1)
- ARMCX6 (armadillo repeat containing X-linked 6)
- LIN7A (lin-7 cell polarity scaffold A)
- OS9 (OS9 endoplasmic reticulum lectin)
- LRRC75A (leucine rich repeat containing 75A)
- HLA-G (major histocompatibility complex, class I, G)
- COQ7 (coenzyme Q7, hydroxylase)
- CRLS1 (cardiolipin synthase 1)
- SLC16A7 (solute carrier family 16 member 7)
- SLC16A10 (solute carrier family 16 member 10)
- SPDYE17 (speedy/RINGO cell cycle regulator family member E17)
- MMP28 (matrix metallopeptidase 28)
- ZNF600 (zinc finger protein 600)
- ZZEF1 (zinc finger ZZ-type and EF-hand domain containing 1)
- SVEP1 (sushi, von Willebrand factor type A, EGF and pentraxin domain containing 1)
- RASGRP3 (RAS guanyl releasing protein 3)
- DNAAF11 (dynein axonemal assembly factor 11)
- FGF8 (fibroblast growth factor 8)
- FMNL2 (formin like 2)
- TANGO2 (transport and golgi organization 2 homolog)
- ZNF157 (zinc finger protein 157)
- MED15 (mediator complex subunit 15)
- CALY (calcyon neuron specific vesicular protein)
- PLA2G10 (phospholipase A2 group X)
- TGM2 (transglutaminase 2)
- GOLGA6L10 (golgin A6 family like 10)
- SGK3 (serum/glucocorticoid regulated kinase family member 3)
- MED13 (mediator complex subunit 13)
- MTNAP1 (mitochondrial nucleoid associated protein 1)
- KRI1 (KRI1 homolog)
- ETFBKMT (electron transfer flavoprotein subunit beta lysine methyltransferase)
- FGF20 (fibroblast growth factor 20)
- TRIM54 (tripartite motif containing 54)
- SLC17A7 (solute carrier family 17 member 7)
- CPNE1 (copine 1)
- VPS37A (VPS37A subunit of ESCRT-I)
- EFCAB11 (EF-hand calcium binding domain 11)
- MRPL43 (mitochondrial ribosomal protein L43)
- FERMT2 (FERM domain containing kindlin 2)
- NMNAT3 (nicotinamide nucleotide adenylyltransferase 3)
- TGFA (transforming growth factor alpha)
- HRC (histidine rich calcium binding protein)
- RGS22 (regulator of G protein signaling 22)
- NLGN2 (neuroligin 2)
- ACTR5 (actin related protein 5)
- GRM5 (glutamate metabotropic receptor 5)
- TNFRSF8 (TNF receptor superfamily member 8)
- PIK3AP1 (phosphoinositide-3-kinase adaptor protein 1)
- EXOC6 (exocyst complex component 6)
- DUS4L (dihydrouridine synthase 4 like)
- RTEL1 (regulator of telomere elongation helicase 1)
- METTL27 (methyltransferase like 27)
- CHMP2B (charged multivesicular body protein 2B)
- GLUD1 (glutamate dehydrogenase 1)
- MATN3 (matrilin 3)
- IER2 (immediate early response 2)
- MRPS16 (mitochondrial ribosomal protein S16)
- SERGEF (secretion regulating guanine nucleotide exchange factor)
- TRAF2 (TNF receptor associated factor 2)
- ITPR1 (inositol 1,4,5-trisphosphate receptor type 1)
- TUT1 (terminal uridylyl transferase 1, U6 snRNA-specific)
- DDIAS (DNA damage induced apoptosis suppressor)

Gene set: FOS
FBJ murine osteosarcoma viral oncogene homolog. The Fos gene family consists of 4 members: FOS, FOSB, FOSL1, and FOSL2. These genes encode leucine zipper proteins that can dimerize with proteins of the JUN family, thereby forming the transcription factor complex AP-1. As such, the FOS proteins have been implicated as regulators of cell proliferation, differentiation, and transformation. In some cases, expression of the FOS gene has also been associated with apoptotic cell death. [provided by RefSeq, Jul 2008] (NCBI Entrez Gene Database, 2353)
